Veliparib
Homo sapiens, Enrichr library Proteomics Drug Atlas 2023

Set type: proteins whose abundance changes after treatment with a compound
Resource: https://www.nature.com/articles/s41587-022-01539-0

Up-regulated or higher (147):
ABCC9 ADCK1 ADCK5 ADCY6 AGAP1 AHI1 ANKRD44 ARHGEF40 ARID5B ASIC1 ATXN2 AZGP1 B4GALT2 BAIAP2 BRWD1 CAMK1D CBARP CCNB1 CCNT1 CCNT2 CDK9 CDKN1A CELSR1 CENPP CFAP97
CLIC3 CNTLN COPS7B CPNE7 DDB2 DIP2C DNAH1 DNAH12 DNM1 DPP7 DPYD EGR1 ENC1 ERVMER34-1 ESCO2 F13A1 FBF1 FBXL6 FBXL8 FBXO17 FSIP2 GMIP GPATCH2L GPR179 HELQ
HOXB4 HPS4 HSPA8 ICAM5 IRF3 IRF5 JMJD8 KDM4D KLF3 KLHL22 KLHL42 LIFR LYRM1 MAML1 MAP4 MAPK8IP3 MED13L MFHAS1 MIB2 MINDY2 MLYCD MSX1 MUTYH MYH13 MYPOP
NAPEPLD NDOR1 NECTIN3 NEIL1 NR3C1 NR4A2 NUDT6 OLFM2 OSBPL7 OTX1 PABPN1 PCLAF PCYOX1L PIP PIP5K1A PKLR PNKP PRMT2 PRR36 PUM2 PXMP2 RAD18 RAD52 RAP1B RAPGEF5
RBM4 RNF139 RNF146 S100A14 S100PBP SBSN SECISBP2 SEMA4G SETD5 SETD6 SFT2D3 SHANK2 SIMC1 SNAPC3 SNX13 SPIRE2 SRR SSH2 STARD5 SYTL1 SYTL2 TMCC3 TMCO6 TMEM106C TMEM131L
TMEM67 TNFRSF10D TNS2 TP53 TP73 TRIB1 TRPT1 TST TTC13 UBE3B UNC93B1 USH2A USP37 XRCC5 YBEY ZG16B ZKSCAN8 ZNF362 ZNF440 ZNF444 ZNF511 ZNHIT6

Down-regulated or lower (133):
- ABHD3 (abhydrolase domain containing 3, phospholipase)
- ACTBL2 (actin beta like 2)
- ACVR1B (activin A receptor type 1B)
- ADAT2 (adenosine deaminase tRNA specific 2)
- AGRN (agrin)
- ANKRD12 (ankyrin repeat domain 12)
- ARL4A (ARF like GTPase 4A)
- ART5 (ADP-ribosyltransferase 5)
- ASNS (asparagine synthetase (glutamine-hydrolyzing))
- ATXN1 (ataxin 1)
- BCL10 (BCL10 immune signaling adaptor)
- BORCS5 (BLOC-1 related complex subunit 5)
- BSDC1 (BSD domain containing 1)
- CAMK1 (calcium/calmodulin dependent protein kinase I)
- CASP10 (caspase 10)
- CCDC102A (coiled-coil domain containing 102A)
- CCPG1 (cell cycle progression 1)
- CD40 (CD40 molecule)
- CD55 (CD55 molecule (Cromer blood group))
- CDPF1 (cysteine rich DPF motif domain containing 1)
- CKS2 (CDC28 protein kinase regulatory subunit 2)
- CLCN3 (Cl-/H+ antiporter 3)
- CLIC4 (CLIC family member 4)
- CMC4 (C-X9-C motif containing 4)
- COA4 (cytochrome c oxidase assembly factor 4 homolog)
- COMMD6 (COMM domain containing 6)
- COX19 (cytochrome c oxidase assembly factor COX19)
- CRTC1 (CREB regulated transcription coactivator 1)
- CST3 (cystatin C)
- CTIF (cap binding complex dependent translation initiation factor)
- CTSC (cathepsin C)
- DISP1 (dispatched RND transporter family member 1)
- DKK1 (dickkopf Wnt signaling pathway inhibitor 1)
- DSE (dermatan sulfate epimerase)
- DST (dystonin)
- ENO1 (enolase 1)
- ENOX2 (ecto-NOX disulfide-thiol exchanger 2)
- ETS2 (ETS proto-oncogene 2, transcription factor)
- FAM107B (family with sequence similarity 107 member B)
- FAR2 (fatty acyl-CoA reductase 2)
- FBXW4 (F-box and WD repeat domain containing 4)
- FGB (fibrinogen beta chain)
- FRRS1 (ferric chelate reductase 1)
- FTL (ferritin light chain)
- FUBP1 (far upstream element binding protein 1)
- FZD7 (frizzled class receptor 7)
- GCH1 (GTP cyclohydrolase 1)
- GLTP (glycolipid transfer protein)
- GORASP1 (golgi reassembly stacking protein 1)
- GPD1 (glycerol-3-phosphate dehydrogenase 1)
- HAS3 (hyaluronan synthase 3)
- HHEX (hematopoietically expressed homeobox)
- HMCN1 (hemicentin 1)
- IDI1 (isopentenyl-diphosphate delta isomerase 1)
- IFRD1 (interferon related developmental regulator 1)
- INO80B (INO80 complex subunit B)
- JPT2 (Jupiter microtubule associated homolog 2)
- KLK6 (kallikrein related peptidase 6)
- LAMC2 (laminin subunit gamma 2)
- LAPTM4A (lysosomal protein transmembrane 4 alpha)
- MAP2 (microtubule associated protein 2)
- MID1IP1 (MID1 interacting protein 1)
- MT1E (metallothionein 1E)
- MT1F (metallothionein 1F)
- MT1X (metallothionein 1X)
- MT2A (metallothionein 2A)
- MTSS2 (MTSS I-BAR domain containing 2)
- MYORG (myogenesis regulating glycosidase)
- NDFIP1 (Nedd4 family interacting protein 1)
- NEU1 (neuraminidase 1)
- NR2C1 (nuclear receptor subfamily 2 group C member 1)
- NRBF2 (nuclear receptor binding factor 2)
- NRP1 (neuropilin 1)
- NUDCD2 (NudC domain containing 2)
- OSTF1 (osteoclast stimulating factor 1)
- PDCD5 (programmed cell death 5)
- PDZD11 (PDZ domain containing 11)
- PEBP1 (phosphatidylethanolamine binding protein 1)
- PEX13 (peroxisomal biogenesis factor 13)
- PGPEP1 (pyroglutamyl-peptidase I)
- PKHD1L1 (PKHD1 like 1)
- POLE4 (DNA polymerase epsilon 4, accessory subunit)
- POLR3K (RNA polymerase III subunit K)
- PPIE (peptidylprolyl isomerase E)
- PPP4R4 (protein phosphatase 4 regulatory subunit 4)
- PRNP (prion protein (Kanno blood group))
- PSAP (prosaposin)
- PSME1 (proteasome activator subunit 1)
- PTBP2 (polypyrimidine tract binding protein 2)
- PTTG1IP (PTTG1 interacting protein)
- PYGO2 (pygopus family PHD finger 2)
- RGL2 (ral guanine nucleotide dissociation stimulator like 2)
- RGN (regucalcin)
- RTL8C (retrotransposon Gag like 8C)
- S100A4 (S100 calcium binding protein A4)
- SAYSD1 (SAYSVFN motif domain containing 1)
- SDC1 (syndecan 1)
- SERPINE1 (serpin family E member 1)
- SF1 (splicing factor 1)
- SGMS1 (sphingomyelin synthase 1)
- SGSH (N-sulfoglucosamine sulfohydrolase)
- SIRT2 (sirtuin 2)
- SLC12A5 (solute carrier family 12 member 5)
- SLC2A13 (solute carrier family 2 member 13)
- SLC2A3 (solute carrier family 2 member 3)
- SLC35A3 (solute carrier family 35 member A3)
- SLC7A11 (solute carrier family 7 member 11)
- SNRPC (small nuclear ribonucleoprotein polypeptide C)
- SNX33 (sorting nexin 33)
- SQLE (squalene epoxidase)
- SRD5A3 (steroid 5 alpha-reductase 3)
- SRSF9 (serine and arginine rich splicing factor 9)
- STC2 (stanniocalcin 2)
- STMN1 (stathmin 1)
- SYNE3 (spectrin repeat containing nuclear envelope family member 3)
- TAF10 (TATA-box binding protein associated factor 10)
- TFPI (tissue factor pathway inhibitor)
- TIMP3 (TIMP metallopeptidase inhibitor 3)
- TMEM62 (transmembrane protein 62)
- TNFRSF12A (TNF receptor superfamily member 12A)
- TNFRSF6B (TNF receptor superfamily member 6b)
- TPM4 (tropomyosin 4)
- TSPAN15 (tetraspanin 15)
- TWSG1 (twisted gastrulation BMP signaling modulator 1)
- UPP1 (uridine phosphorylase 1)
- VAMP8 (vesicle associated membrane protein 8)
- VAV1 (vav guanine nucleotide exchange factor 1)
- WIPI1 (WD repeat domain, phosphoinositide interacting 1)
- WTAP (WT1 associated protein)
- ZNF460 (zinc finger protein 460)
- ZNF689 (zinc finger protein 689)
- ZXDC (ZXD family zinc finger C)
- ZYX (zyxin)
